Gene list: LJP005 SKBR3 24H-neratinib-0.12
Species: Homo sapiens
Database: Enrichr library LINCS L1000 Chem Pert
Set type: genes differentially expressed after treatment with a drug or compound
Resource: https://clue.io/

Up-regulated or higher (106):
- FZD7 (frizzled class receptor 7)
- NBPF10 (NBPF member 10)
- TSC22D3 (TSC22 domain family member 3)
- DAB2 (DAB adaptor protein 2)
- RARRES1 (retinoic acid receptor responder 1)
- LOX (lysyl oxidase)
- SECISBP2L (SECIS binding protein 2 like)
- MAP4K4 (mitogen-activated protein kinase kinase kinase kinase 4)
- TFPI (tissue factor pathway inhibitor)
- DEPP1 (DEPP autophagy regulator 1)
- CAMK2N1 (calcium/calmodulin dependent protein kinase II inhibitor 1)
- SELENOP (selenoprotein P)
- MYLIP (myosin regulatory light chain interacting protein)
- GSE1 (Gse1 coiled-coil protein)
- NRN1 (neuritin 1)
- N4BP2L2 (NEDD4 binding protein 2 like 2)
- SATB2 (SATB homeobox 2)
- PTPN6 (protein tyrosine phosphatase non-receptor type 6)
- XBP1 (X-box binding protein 1)
- FAXDC2 (fatty acid hydroxylase domain containing 2)
- SNAI2 (snail family transcriptional repressor 2)
- IFITM1 (interferon induced transmembrane protein 1)
- SULT1A1 (sulfotransferase family 1A member 1)
- CES1 (carboxylesterase 1)
- NPIPB3 (nuclear pore complex interacting protein family member B3)
- SPDEF (SAM pointed domain containing ETS transcription factor)
- NINJ2 (ninjurin 2)
- AGL (amylo-alpha-1,6-glucosidase and 4-alpha-glucanotransferase)
- CTH (cystathionine gamma-lyase)
- ATP9A (ATPase phospholipid transporting 9A)
- TRIB2 (tribbles pseudokinase 2)
- KRT19 (keratin 19)
- MEIS1 (Meis homeobox 1)
- SLC67A1 (solute carrier family 67 member 1)
- SNHG32 (small nucleolar RNA host gene 32)
- RSRP1 (arginine and serine rich protein 1)
- HNMT (histamine N-methyltransferase)
- FOXF1 (forkhead box F1)
- SELENBP1 (selenium binding protein 1)
- SEC31A (SEC31 homolog A, COPII component)
- CCDC92 (coiled-coil domain containing 92)
- N4BP2L1 (NEDD4 binding protein 2 like 1)
- CBS (cystathionine beta-synthase)
- CTSZ (cathepsin Z)
- AKR1C3 (aldo-keto reductase family 1 member C3)
- VEGFA (vascular endothelial growth factor A)
- CST1 (cystatin SN)
- GALNT12 (polypeptide N-acetylgalactosaminyltransferase 12)
- PAPSS1 (3'-phosphoadenosine 5'-phosphosulfate synthase 1)
- TBL1X (transducin beta like 1 X-linked)
- FLOT1 (flotillin 1)
- CD9 (CD9 molecule)
- TSC22D1 (TSC22 domain family member 1)
- UBXN4 (UBX domain protein 4)
- IL1R1 (interleukin 1 receptor type 1)
- SCNN1A (sodium channel epithelial 1 subunit alpha)
- SERINC3 (serine incorporator 3)
- ATF4 (activating transcription factor 4)
- LOC100272216
- LRRC17 (leucine rich repeat containing 17)
- ABCA1 (ATP binding cassette subfamily A member 1)
- TSKU (tsukushi, small leucine rich proteoglycan)
- SNX11 (sorting nexin 11)
- PTN (pleiotrophin)
- ALDH6A1 (aldehyde dehydrogenase 6 family member A1)
- DEFB1 (defensin beta 1)
- MINDY1 (MINDY lysine 48 deubiquitinase 1)
- AKR1C2 (aldo-keto reductase family 1 member C2)
- CAPN1 (calpain 1)
- GREM1 (gremlin 1, DAN family BMP antagonist)
- RETREG1 (reticulophagy regulator 1)
- WIPI1 (WD repeat domain, phosphoinositide interacting 1)
- MAN2A1 (mannosidase alpha class 2A member 1)
- S100P (S100 calcium binding protein P)
- TMT1A (thiol methyltransferase 1A)
- AGR2 (anterior gradient 2, protein disulphide isomerase family member)
- MVP (major vault protein)
- EPHA3 (EPH receptor A3)
- DDIT4 (DNA damage inducible transcript 4)
- GLUL (glutamate-ammonia ligase)
- FXYD3 (FXYD domain containing ion transport regulator 3)
- PLPP3 (phospholipid phosphatase 3)
- KLHDC2 (kelch domain containing 2)
- PHGDH (phosphoglycerate dehydrogenase)
- AKR1C1 (aldo-keto reductase family 1 member C1)
- VWA5A (von Willebrand factor A domain containing 5A)
- ADD3 (adducin 3)
- CARS1 (cysteinyl-tRNA synthetase 1)
- RALGDS (ral guanine nucleotide dissociation stimulator)
- ERBB3 (erb-b2 receptor tyrosine kinase 3)
- RPL31 (ribosomal protein L31)
- ZCCHC24 (zinc finger CCHC-type containing 24)
- DIP2C (DIP2 acetate--CoA ligase C (putative))
- HADHA (hydroxyacyl-CoA dehydrogenase trifunctional multienzyme complex subunit alpha)
- MXRA5 (matrix remodeling associated 5)
- BNIP3L (BCL2 interacting protein 3 like)
- LEPROT (leptin receptor overlapping transcript)
- CDC42BPA (CDC42 binding protein kinase alpha)
- MARCKS (myristoylated alanine rich protein kinase C substrate)
- CCNG2 (cyclin G2)
- NIBAN1 (niban apoptosis regulator 1)
- S100A14 (S100 calcium binding protein A14)
- CLDN10 (claudin 10)
- GUSBP3 (GUSB pseudogene 3)
- PDCD6 (programmed cell death 6)
- H2AC6 (H2A clustered histone 6)

Down-regulated or lower (91):
- AK1 (adenylate kinase 1)
- ANP32E (acidic nuclear phosphoprotein 32 family member E)
- ATAD2 (ATPase family AAA domain containing 2)
- BAZ1A (bromodomain adjacent to zinc finger domain 1A)
- BIRC5 (baculoviral IAP repeat containing 5)
- CCL2 (C-C motif chemokine ligand 2)
- CCNA2 (cyclin A2)
- CCNB2 (cyclin B2)
- CD320 (CD320 molecule)
- CDC20 (cell division cycle 20)
- CDC25A (cell division cycle 25A)
- CDC42 (cell division cycle 42)
- CDC6 (cell division cycle 6)
- CDCA3 (cell division cycle associated 3)
- CDK1 (cyclin dependent kinase 1)
- CDKN3 (cyclin dependent kinase inhibitor 3)
- CENPA (centromere protein A)
- CEP55 (centrosomal protein 55)
- CKS2 (CDC28 protein kinase regulatory subunit 2)
- CLEC5A (C-type lectin domain containing 5A)
- CYP1B1 (cytochrome P450 family 1 subfamily B member 1)
- DHRS2 (dehydrogenase/reductase 2)
- DLK1 (delta like non-canonical Notch ligand 1)
- DONSON (DNA replication fork stabilization factor DONSON)
- DTL (denticleless E3 ubiquitin protein ligase adapter)
- EBP (EBP cholestenol delta-isomerase)
- EFEMP1 (EGF-like fibulin extracellular matrix protein 1)
- EXOSC9 (exosome component 9)
- EZH2 (enhancer of zeste 2 polycomb repressive complex 2 subunit)
- FEN1 (flap structure-specific endonuclease 1)
- FGFBP1 (fibroblast growth factor binding protein 1)
- FOXM1 (forkhead box M1)
- GINS2 (GINS complex subunit 2)
- GLIPR1 (GLI pathogenesis related 1)
- GNAS (GNAS complex locus)
- GTSE1 (G2 and S-phase expressed 1)
- H4C3 (H4 clustered histone 3)
- HMGCS1 (3-hydroxy-3-methylglutaryl-CoA synthase 1)
- HNRNPAB (heterogeneous nuclear ribonucleoprotein A/B)
- IL32 (interleukin 32)
- JPT1 (Jupiter microtubule associated homolog 1)
- KIF20A (kinesin family member 20A)
- KPNA2 (karyopherin subunit alpha 2)
- LSM12 (LSM12 homolog)
- LTF (lactotransferrin)
- MCM10 (minichromosome maintenance 10 replication initiation factor)
- MGP (matrix Gla protein)
- MKI67 (marker of proliferation Ki-67)
- MYBL2 (MYB proto-oncogene like 2)
- NDUFB2 (NADH:ubiquinone oxidoreductase subunit B2)
- NEB (nebulin)
- NETO2 (neuropilin and tolloid like 2)
- NPY (neuropeptide Y)
- OLFM1 (olfactomedin 1)
- P3H2 (prolyl 3-hydroxylase 2)
- PARP2 (poly(ADP-ribose) polymerase 2)
- PBK (PDZ binding kinase)
- PDE4B (phosphodiesterase 4B)
- PLK1 (polo like kinase 1)
- PNP (purine nucleoside phosphorylase)
- PODXL (podocalyxin like)
- POLE3 (DNA polymerase epsilon 3, accessory subunit)
- POSTN (periostin)
- PRC1 (protein regulator of cytokinesis 1)
- PRPF4 (pre-mRNA splicing tri-snRNP complex factor PRPF4)
- PTPRE (protein tyrosine phosphatase receptor type E)
- PTTG1 (PTTG1 regulator of sister chromatid separation, securin)
- RAD51C (RAD51 paralog C)
- RFC2 (replication factor C subunit 2)
- RNASEH2A (ribonuclease H2 subunit A)
- RRM2 (ribonucleotide reductase regulatory subunit M2)
- RTN1 (reticulon 1)
- S100A2 (S100 calcium binding protein A2)
- SFN (stratifin)
- SHCBP1 (SHC binding and spindle associated 1)
- SMC4 (structural maintenance of chromosomes 4)
- STMN1 (stathmin 1)
- TACC3 (transforming acidic coiled-coil containing protein 3)
- TCL1A (TCL1 family AKT coactivator A)
- TIMM13 (translocase of inner mitochondrial membrane 13)
- TMEM97 (transmembrane protein 97)
- TMPO (thymopoietin)
- TPM1 (tropomyosin 1)
- TRIP13 (thyroid hormone receptor interactor 13)
- TUBA4A (tubulin alpha 4a)
- TUBB4B (tubulin beta 4B class IVb)
- TUBG1 (tubulin gamma 1)
- UBE2A (ubiquitin conjugating enzyme E2 A)
- UBE2C (ubiquitin conjugating enzyme E2 C)
- UBE2S (ubiquitin conjugating enzyme E2 S)
- YKT6 (YKT6 vesicular SNARE protein)
